Gene set: Periodontal Tisuues Susceptible Cross GSE145474 1
Species: Mus musculus
Database: Enrichr library RNAseq Automatic GEO Signatures Mouse
Study: GSE145474
Set type: genes differentially expressed between conditions of a GEO RNA-seq study

Up-regulated or higher (250):
BC034090, Farp2, Klk14, Irgq, Tjp2, Ccl22, C4b, Ppp1r13l, Gm13461, Mall, Nav1, Sval2, Rangap1, Cul7, Aco1, Vsig10l, B4galnt2, Nisch, Klc3, Lrp10, Prn, Rdh11, Dnajb1, Nfkb2, Trmt61a,
Sprr2d, Myo1e, Cacna1g, Hspg2, Vars1, Fcgbp, Sbp, Sprr1a, Itpr3, Hsph1, Glis2, AI661453, Prpsap1, Igkv8-24, Igkv12-41, Ccl28, Mlc1, Gpr68, Eno1b, Sec16a, Rnf225, Upp1, Igkv4-91, Mafb, Cd3g,
Serpina9, Map3k9, Lrrk1, Ccdc120, Scimp, Ints5, Gcn1, Mtcl2, Armc5, Pnpla3, Spint1, Cd22, Eif6, Tff2, Svep1, St14, Igkv17-127, Atp13a2, Fau, Plekhg2, Fndc9, Mrc2, Gm5537, Slco2a1, Adgrb2,
Gsta4, Sidt2, Ddr1, Lrp1, Krt80, Bnipl, Mapk13, Dcpp2, Arhgap23, Banp, Sptbn2, Ighv1-26, Cwh43, Igsf10, H2-Ab1, Epn3, Dbi, Plxnb2, Pfkl, Pglyrp2, Efs, Flnb, Cd4, Ccl19-ps4, Fcer2a,
Chit1, Samd4b, Ezr, Dhcr7, Nfkbie, Hspa1b, Pcdh1, Ly6g6c, Ap1b1, Mogs, Agr2, Tubb2a, Tagln2, Atg2a, Ptprn2, Ints1, Kctd11, Cant1, Gcat, Trpm4, Hip1r, Creld2, Ntrk1, Galnt12, Dusp5,
Lman1l, Apol7c, Atf6b, Zmat3, Galnt6, Pdzk1ip1, Nedd9, Arhgef5, Cr2, Ighd, Ptpru, Stab1, Itgb4, Marchf9, Cep170b, Nhsl3, Dchs1, H2-Aa, Blnk, Slc27a4, Ptprf, Itga5, Cacna1i, Tbl2, Smim33,
Relb, Cxcl13, Esyt1, Gpr132, Igkv1-122, Col15a1, Slc60a1, Jund, Pkd1, Aacs, Celsr2, Sec23b, Esrp1, Elovl1, Igkv12-46, Fasn, Ern2, Myo5b, Spdef, Gjb4, Pxdc1, Igkv1-110, Irs2, Smo, Mmp28,
Atxn7l3, Cad, Klf2, Gale, Itga3, Slamf8, Noc2l, Rnpep, Fbxl8, F11r, Piezo1, Arid5a, Cracr2a, Proser2, Ctif, Srebf2, Thop1, Trim28, Muc5b, Defb3, Bpifb2, Igkv3-5, Izumo1r, Mgat5, Acat2,
Bcl2a1d, Ngef, Ttc39c, Ski, Cnfn, Sack1h, Sytl1, Chpf, Itgb7, Pcdhgc3, Xkrx, Fgd2, Cldn4, Cd74, Fam171a1, Vwf, Dpp3, Pdia4, Tlnrd1, Shroom3, Fut1, Gjb2, Gm12345, Bcr, Ighg2b,
Gba1, Sdk2, Igkv6-17, Shb, Usp43, Tmprss13, Arhgef18, Srebf1, Acly, Sema3f, Notch3, Rbm14, Crip2, Hyou1, Tmc6, Bmp1, Zdhhc9, Hspa1a, Jup, Celsr1, Chst4, Focad, Nynrin, Slc15a4, Boc

Down-regulated or lower (250):
1700012B09Rik, 2310002L09Rik, Abca13, AC109138.1, Acsl6, Acsm2, Acsm3, Acsm4, Acyp2, Adcy3, Ankrd2, Ankrd23, Anks4b, Ano2, Aox2, Apobec2, Arl14epl, Asb12, Atp1b1, Atp8b3, BC049352, Brinp2, Cabp4, Cacna1h, Calb2,
Carns1, Cavin4, Ccdc184, Cdnf, Cecr2, Celsr3, Cfap144, Cfap69, Cfap90, Chga, Ciart, Cimip4, Cldn9, Clgn, Clstn2, Cmpk2, Cnga2, Cnga4, Cngb1, Cntn4, Crym, Cxcl11, Cyp1a1, Cyp1a2, Cyp2g1,
Cyp2j12, D130043K22Rik, Dcdc2a, Dcx, Diras1, Dnajc28, Dpys, Drd2, Dyrk4, Ebf2, Efr3b, Elavl3, Ell3, Eml6, Emx2, Epm2a, Ermn, Fahd1, Faim2, Fam131c, Fam217a, Fgf12, Fkbp3, Flrt1, Fmn2,
Fstl5, Gadd45a, Gadl1, Gal3st2, Gal3st2c, Galnt14, Gbe1, Gchfr, Gcnt7, Ggt7, Gldn, Cycs, Gm11645, Gm13123, Gm13772, Gm16042, Gm5648, Gm9517, Gnal, Gng13, Gpm6a, Gpr155, Gpx6, H2bc21, Hcn1,
Hecw1, Herc3, Hmgn3, Hrk, Hsd17b6, Insm1, Jakmip1, Kcna2, Kcnh4, Kcnh6, Kcnj5, Kcnk10, Kcnmb3, Kcnq5, Kif19b, Kirrel2, Klhl38, Ksr2, Lhfpl7, Lhx2, Limch1, Lingo2, Lmod2, Lmod3, Lrrc2,
Lrrc39, Lrrc3b, Lrrn1, Manea, Mapk4, Ebf3, Mb, Mcoln3, Med12l, Mef2b, Mettl21e, Mgst3, Mpc1-ps, Pfn2, Mpv17l, Msi1, Msi2, Mslnl, Mstn, mt-Atp6, mt-Co3, mt-Nd4, Muc2, Myl1, Myoc,
Myot, Myoz2, Myt1l, Nadk2, Nexn, Nhlh1, Nhlh2, Nmrk2, Nol4, Nr2e1, Nrn1l, Nsg1, Nyap2, Olig1, Olig2, Omp, Or12j4, Or12j5, Or2t48, Or4e5, Or6d12, Or6z1, Oscp1, Otx2, Pcdha3,
Pcdhb1, Pde1c, Pdk4, Pex5l, Pkia, Plaat1, Pon1, Ppp1r3a, Prss33, Rd3, Rfx3, Rfx4, Ric8b, Rims3, Rnf183, RP23-389K5.5, RP23-74O12.8, Rprm, Rragd, Rtp1, Rtp2, S100a5, Cd36, Scgb1c1, Schip1,
Scn3b, Scn5a, Scn9a, Sec14l2, Sec14l3, Septin3, Sertm2, Slc14a2, Slc17a6, Slc22a20, Slc24a2, Smpx, Smtnl1, Sox11, Spef2, Spock1, Sptbn4, Srd5a2, Stmn4, Stom, Stoml3, Sult1a1, Sult1d1, Syt14, Tac4,
Tcap, Tceal7, Tex52, Timd2, Tmem151b, Tmem182, Tmod1, Tmprss6, Trarg1, Trdn, Trim66, Ttc24, Ttll6, Tub, Ucp3, Ugp2, Ugt2a1, Ugt2a2, Umodl1, Unc13c, Uncx, Vmo1, Wdr17, Xirp2, Zc3h6
